SBI-0640756_C-33 A
Homo sapiens, Harmonizome dataset Tahoe Therapeutics Tahoe 100M Perturbation Atlas

SBI-0640756 perturbation in C-33 A cell line (Tahoe Therapeutics)

Set type: drug perturbation
Association: gene-drug perturbation associations by differential expression of gene following drug perturbation
Measurement: gene expression by RNA-seq

Increased expression (100):
PRRC2C, SMYD3, RPS3, INTS6, RPS12, BRD4, RPL9, PRP4K, NR2F1, SRSF4, ATF4, UBE2H, UBAP2, PTPRF, EIF1, KDM3B, ANKRD12, RABGEF1, OGA, PSPC1, MSH4, HERPUD1, VCL, SRRM2, RBM25,
RPS15A, PHF14, CCSAP, JMJD1C, PABPN1, RPL13A, ZNF644, RPL4, IGF2, TECPR2, KALRN, RBBP6, SPOPL, EPC2, ZC3H6, GPATCH2L, TPTEP2-CSNK1E, DNAJC9, BRWD1, SPECC1L, RSRP1, SCFD1, GIGYF2, ZFYVE28, ZNF34,
EZH2, ANK2, GPBP1, WSB1, MSL2, UBE2D2, KDM4B, ZNF586, CABIN1, NCAPG2, TPST1, YARS1, CDC42BPA, DSCAM, CNOT6, HGS, GABRR2, KIAA1328, GARS1, DTNB, NABP1, MNMIP1, LIMA1, SLIT2, NDUFS4,
PDE7A, UBN2, BBS9, SHISA5, STK38L, C3, ZMYND11, CLCN3, ATF3, CCDC32, TAF1D, IWS1, SFPQ, ZFPM2, MBOAT7, ANAPC16, AXIN1, NLRP4, PPP1R12A, ASNS, CDH19, PSAT1, MON2, SRF, MAP3K13

Decreased expression (100):
GAPDH, TENM3, ERBB4, CTNNA2, APBB2, CTNNA3, SEMA3D, PABPC1, HSP90AA1, ERO1A, RAD51B, NPAS3, ACTG1, KTN1, HSPD1, ADGRG6, PRKDC, LDHA, IMMP2L, RAPGEF2, RPLP1, HSP90AB1, FMNL2, CELF2, RPS6,
RPL11, EIF4G2, SOX4, SCD, CENPF, GBE1, TMSB10, PDE4D, RAP1B, TPD52, HNRNPA2B1, PGK1, RHOA, LRPPRC, NCOR1, SHROOM3, HNRNPU, TOX, NEBL, EMP1, COL5A2, RPS21, RPLP0, PDIA3, TOP2A,
RPL7A, DNAJC5, CDH18, PTGES3, CANX, NR5A2, DDX5, CASK, RPL8, HMGA1, SERBP1, RPS19, TTC3, SMARCC1, GNAS, ARB2A, ZFP36L1, KIAA1958, TUBA1B, NFIA, TAOK1, EIF4A1, HHIP, P4HA1, TRIO,
RPS11, FOXO3, TUBB, LRBA, DCDC2, RPL23, RPLP2, GJA1, NF1, B2M, NPM1, ARID2, PFN1, WDR45B, DEK, ATP11A, PTPRG, OSBPL10, EIF2AK2, NRG1, KHDRBS1, IFI6, HNRNPK, VMP1, RPL19
